CRCGN011_HEPG2_24H:K14
Homo sapiens, Harmonizome dataset Carcinogenome Chemical Perturbation Carcinogenicity Signatures

isopropyl-n-(3-chloro?phenyl)carbamate 19.8 um perturbation at 24 h in HEPG2 (Carcinogenome)

Set type: small molecule perturbation
Association: gene-small molecule perturbation associations by differential expression of gene following small molecule perturbation
Measurement: gene expression by L1000 assay

Increased expression (35):
- GPER1 (G protein-coupled estrogen receptor 1)
- CEBPD (CCAAT enhancer binding protein delta)
- LCN2 (lipocalin 2)
- ADGRE5 (adhesion G protein-coupled receptor E5)
- PPARG (peroxisome proliferator activated receptor gamma)
- PEX11A (peroxisomal biogenesis factor 11 alpha)
- PHKG2 (phosphorylase kinase catalytic subunit gamma 2)
- ABCC5 (ATP binding cassette subfamily C member 5)
- WDTC1 (WD and tetratricopeptide repeats 1)
- E2F2 (E2F transcription factor 2)
- GNAI1 (G protein subunit alpha i1)
- FRS2 (fibroblast growth factor receptor substrate 2)
- PTGS2 (prostaglandin-endoperoxide synthase 2)
- RAI14 (retinoic acid induced 14)
- HOXA10 (homeobox A10)
- CYCS (cytochrome c, somatic)
- STIMATE (STIM activating enhancer)
- SSBP2 (single stranded DNA binding protein 2)
- P4HTM (prolyl 4-hydroxylase, transmembrane)
- ATP11B (ATPase phospholipid transporting 11B (putative))
- KIF5C (kinesin family member 5C)
- IPO13 (importin 13)
- CCL2 (C-C motif chemokine ligand 2)
- EZH2 (enhancer of zeste 2 polycomb repressive complex 2 subunit)
- JADE2 (jade family PHD finger 2)
- FCHO1 (FCH and mu domain containing endocytic adaptor 1)
- LOXL1 (lysyl oxidase like 1)
- FPGS (folylpolyglutamate synthase)
- MFHAS1 (multifunctional ROCO family signaling regulator 1)
- HMGCS2 (3-hydroxy-3-methylglutaryl-CoA synthase 2)
- UBE2L6 (ubiquitin conjugating enzyme E2 L6)
- PAOX (polyamine oxidase)
- KLHL9 (kelch like family member 9)
- ABCD3 (ATP binding cassette subfamily D member 3)
- COCH (cochlin)

Decreased expression (18):
GNAS, MAPK13, KDM3A, CNDP2, LDHD, NGRN, PCNA, TARBP1, SESN1, ARID5B, PSRC1, CCNB2, CAB39, TTC31, LSM5, REG1B, ACYP2, PEX11B
